# CPC003 HCC515 24H-salmeterol-10.0

Organism: Homo sapiens
Source: Enrichr library LINCS L1000 Chem Pert
Set type: genes differentially expressed after treatment with a drug or compound
Resource: https://clue.io/

Up-regulated or higher (61):
- ABI2 (abl interactor 2)
- ABL1 (ABL proto-oncogene 1, non-receptor tyrosine kinase)
- ACTL7A (actin like 7A)
- ACVR1 (activin A receptor type 1)
- APMAP (adipocyte plasma membrane associated protein)
- APOBEC3A (apolipoprotein B mRNA editing enzyme catalytic subunit 3A)
- ARID4B (AT-rich interaction domain 4B)
- BATF (basic leucine zipper ATF-like transcription factor)
- CA12 (carbonic anhydrase 12)
- CBFA2T2 (CBFA2/RUNX1 partner transcriptional co-repressor 2)
- CBX3 (chromobox 3)
- CCKAR (cholecystokinin A receptor)
- CDC14B (cell division cycle 14B)
- CEP76 (centrosomal protein 76)
- CFAP45 (cilia and flagella associated protein 45)
- CHRDL1 (chordin like 1)
- CIZ1 (CDKN1A interacting zinc finger protein 1)
- CLPX (caseinolytic mitochondrial matrix peptidase chaperone subunit X)
- CLTA (clathrin light chain A)
- CNPY3 (canopy FGF signaling regulator 3)
- COPS7B (COP9 signalosome subunit 7B)
- COPS8 (COP9 signalosome subunit 8)
- CRBN (cereblon)
- CYLD (CYLD lysine 63 deubiquitinase)
- CYP1A2 (cytochrome P450 family 1 subfamily A member 2)
- DAP (death associated protein)
- DBI (diazepam binding inhibitor, acyl-CoA binding protein)
- DDX4 (DEAD-box helicase 4)
- DEFB1 (defensin beta 1)
- DLGAP4 (DLG associated protein 4)
- DMPK (DM1 protein kinase)
- DNAJC9 (DnaJ heat shock protein family (Hsp40) member C9)
- DSG2 (desmoglein 2)
- EI24 (EI24 autophagy associated transmembrane protein)
- ENPP1 (ectonucleotide pyrophosphatase/phosphodiesterase 1)
- EP400 (E1A binding protein p400)
- EPS8L2 (EPS8 signaling adaptor L2)
- FBXO24 (F-box protein 24)
- FRMPD1 (FERM and PDZ domain containing 1)
- GHR (growth hormone receptor)
- GMNN (geminin DNA replication inhibitor)
- GNB5 (G protein subunit beta 5)
- HLA-DRA (major histocompatibility complex, class II, DR alpha)
- HTR5A (5-hydroxytryptamine receptor 5A)
- INTS9 (integrator complex subunit 9)
- IQSEC3 (IQ motif and Sec7 domain ArfGEF 3)
- ITCH (itchy E3 ubiquitin protein ligase)
- ITGA4 (integrin subunit alpha 4)
- KDM4A (lysine demethylase 4A)
- MBNL1 (muscleblind like splicing regulator 1)
- NAXD (NAD(P)HX dehydratase)
- NOTCH1 (notch receptor 1)
- OR10J1 (olfactory receptor family 10 subfamily J member 1)
- POLD4 (DNA polymerase delta 4, accessory subunit)
- RPAP1 (RNA polymerase II associated protein 1)
- TAPBPL (TAP binding protein like)
- TBC1D1 (TBC1 domain family member 1)
- TDRD3 (tudor domain containing 3)
- TMEM109 (transmembrane protein 109)
- TMEM230 (transmembrane protein 230)
- TNFAIP8 (TNF alpha induced protein 8)

Down-regulated or lower (27):
BABAM2, CETN3, CLDN7, CTDP1, DDX60, DLEC1, EHD1, ERAP1, ITSN1, LDB3, MBNL1, NMT1, NPEPL1, PKLR, PRX, RHOV, RPA1, SCARB1, SIKE1, SOX11, SPINK2, TLE1, YJU2, ZNF821, ZNF83,
ZNF862, ZNF91
